Up-regulated Soluble Proteins In Striatum Of 12 Wk R6/2 Mice PXD004973
Mus musculus, Enrichr library HDSigDB Mouse 2021

Set type: gene signatures collected for Huntington's disease research
Resource: https://www.hdinhd.org/

Genes (459):
Abcc5, Abhd14b, Adam22, Adat1, Add3, Adsl, Aen, Afg1l, Agrn, Agtrap, Ak2, Akap9, Akr1a1, Alb, Aldh1a3, Alkbh3, Alkbh4, Amfr, Ammecr1, Amt, Anapc1, Ank2, Ank3, Ap2m1, Arf3,
Arhgap12, Arhgef7, Arl6, Arl6ip1, Asb3, Asl, Ate1, Atf2, Atg9a, Atpsckmt, B3galt4, B3galt5, B4galt5, B4galt6, B9d1, Bace2, Banf1, Bcl11a, Bex1, Bloc1s6, Bpnt1, C1galt1c1, C2, C3, Cachd1,
Caly, Cand1, Capn10, Cbx8, Ccdc149, Ccnl2, Cd164, Cdc20, Cdh22, Cdk11b, Cdk20, Cdyl, Celf2, Cenpe, Cenph, Cep112, Cers4, Cfap74, Cfap97d1, Chac2, Chaf1a, Chek2, Chic2, Chrm2, Chrnb2,
Chst1, Chst11, Chst12, Clec4e, Clec7a, Cmas, Cog8, Comp, Coq6, Crat, Crlf1, Ctdsp1, Ctdsp2, Ctsc, Cx3cr1, Cxcl14, Cyb5r1, Cyb5r3, Cyp39a1, Dazap2, Dbn1, Dcaf17, Dctn5, Dctn6, Ddx20,
Ddx25, Deaf1, Dgat2, Dhrs4, Dio2, Dlat, Dlg1, Dnaaf5, Dnajb7, Dnase1l1, Dock1, Dpf1, Dph1, Dram1, Dst, Dtwd1, Dusp10, Dusp6, Ears2, Ecel1, Eci3, Efemp2, Egflam, Elac2, Elf2,
Elovl2, Elovl7, Elp4, Emc9, Emcn, Epb41l3, Epm2a, Ern1, Fads3, Fbxl6, Fbxo25, Fbxo44, Fbxw4, Fbxw5, Fiz1, Foxp4, Frs2, Fsip1, Gabbr1, Gabrg1, Gal3st1, Galk2, Gapdhrt2, Ggt1, Ggt5,
Git2, Gk2, Glce, Glg1, Gmps, Gnao1, Golt1a, Gtf3c6, H3c13, H3c14, Hapln3, Hdhd5, Hebp2, Heph, Hic2, Hnrnpc, Hnrnpd, Hnrnpll, Hpx, Hrg, Hs6st1, Hspbap1, Hspe1-rs1, Ift70a2, Il1rap,
Il1rapl2, Ing5, Inip, Inpp4a, Ipo4, Itch, Itfg1, Itsn1, Kbtbd4, Kcnh7, Kcnip3, Kcnn1, Kdm4a, Kif14, Kif9, Klf13, Krt16, Lat2, Ldb3, Lgalsl2, Lonrf3, Loxl3, Lrrn1, Ly6g6e, Ly6h,
Lynx1, Lypd6b, Lyrm1, Macf1, Mad2l1, Mad2l1bp, Mageh1, Map1a, Map2k2, Map7d2, Mapk8ip3, Marchf7, Marchf8, Marf1, Mbd1, Mbnl2, Mcemp1, Mecr, Med20, Med29, Med4, Meltf, Metap1d, Mfsd2a, Mid2,
Mink1, Minpp1, Mlf1, Mllt1, Mmp16, Mri1, Msl3, Msrb1, Mthfr, Mycbp2, Naa15, Nagk, Necab3, Nectin3, Nek7, Neu1, Nipa2, Nipal1, Nkain4, Noc2l, Nosip, Npas3, Nr4a3, Nrip3, Nudt22,
Nufip1, Nusap1, Nutf2, Nvl, Nxn, Obscn, Odf2, Olig1, Olr1, Oma1, Orc1, Orc5, Orm1, Osbpl3, Otof, Pacrg, Pacrgl, Padi4, Pak6, Pam, Pank4, Pard6g, Pcbd2, Pcm1, Pdcd6,
Pdf, Pef1, Pex11a, Pgk1, Pgp, Phf1, Phf5a, Pign, Pik3ca, Plbd2, Plekha3, Plekha7, Plpp2, Plxna1, Pmepa1, Pmm2, Podxl, Pold3, Polk, Polm, Polr1d, Pop7, Ppic, Prdx1, Prepl,
Prkn, Prmt1, Prps1, Prr15, Prrc2c, Prxl2b, Psma1, Psmd1, Psmd4, Psme1, Psme3, Psmg1, Ptbp1, Ptdss2, Ptprn2, Pus3, Qpct, Rab5c, Rad1, Rad18, Rad9a, Ramp1, Rapgef5, Rarres2, Rasal3,
Rbm6, Rbmxl2, Rcan3, Rcc1, Rcl1, Reck, Retreg2, Rfxank, Rgs1, Rhobtb1, Rhoh, Rhoj, Rnase4, Rnft1, Rnpep, Rp2, Rpl24, Rpn2, Rps6ka4, Rpusd4, Rsu1, Rtca, Rtp4, S1pr3, Sack1d,
Samd8, Scp2, Sec31a, Selenok, Sema6d, Serinc3, Serpine2, Setbp1, Sgf29, Sgms2, Sh3bgrl, Sh3bp1, Shcbp1, Slc20a1, Slc22a4, Slc22a5, Slc25a3, Slc2a5, Slc2a8, Slc30a3, Slc35a2, Slc40a1, Slc4a3, Slc7a7, Slit3,
Slurp2, Smad9, Smap1, Smim20, Smpx, Smyd5, Snapc3, Snph, Snrnp48, Snx12, Socs6, Son, Sord, Spag6l, Srd5a3, Srebf1, Srf, Srp19, Srp72, Srsf10, St6galnac3, St6galnac4, Stag1, Stk32b, Stk38,
Stk4, Sufu, Synj2, Syt10, Syt11, Syt3, Syt9, Tacc3, Tbc1d24, Tbc1d25, Tbck, Tcf12, Tdp2, Tekt1, Tekt3, Thap11, Timeless, Tlr2, Tlr6, Tmem120a, Tmem176a, Tmub1, Tmx1, Tnfaip8l3, Tnni1,
Tob2, Tom1l2, Tor1aip2, Trappc11, Tril, Trim39, Trpc5, Trpm3, Tsc1, Tsc22d3, Tsn, Ttc32, Ttc38, Tuba8, Twsg1, Uba3, Ube2j1, Uchl5, Ufc1, Usp12, Utp3, Vamp5, Vps35, Vstm2b, Wasl,
Wdr41, Wrap73, Wwtr1, Xpot, Zbtb32, Zcchc17, Zfand2a, Zfp37, Zranb2
